Silenced gene: SEMA6C
Species: Homo sapiens
Database: CM4AI KOLF21J CRISPRi Gene Perturbation Atlas, Harmonizome

Up-regulated genes (193):
AMBRA1, ANKRD33, ANKRD44, AP1B1, ARMS2, ASB10, ASB17, ASB9, ASIC3, ATP11B, ATP2B3, B3GNT6, BPIFA2, C10orf90, C15orf62, C16orf78, C20orf144, C22orf42, C3orf80, C5AR2, C7orf57, CABP4, CADM4, CATSPER3, CCDC34,
CCDC88C, CD6, CDC6, CELA3A, CEMP1, CEP68, CFAP97D2, CISD2, COLEC10, CPA1, CPLX1, CST11, CST5, CTAGE15, CXCR6, CYP2W1, DBX2, DCTN6, DDR2, DDX5, DEFB124, DNASE1L2, DUXB, EFHC1, EIF1AX,
EPX, ERAL1, ERG, ERMN, ETV3L, FAM228A, FAM237B, FGFBP2, FGL1, FLVCR2, GAD2, GALR2, GATA3, GCSAML, GLIPR1L2, GML, GNLY, GPM6A, GPR142, GPR161, GPR6, GRAP2, GUCY1A1, H2BC3, HNF4A,
HRG, HSPB9, HTR1B, ID3, IL12A, IL18R1, KCNJ1, KCNS2, KIF27, LAX1, LMOD3, LOC114841035, LRRC71, LST1, LTA, LY6G6C, MBLAC1, MCHR1, MCTS2, MDH1, MEFV, MEPE, MIP, MRC1, MRGPRX2,
MRPS12, MS4A5, MUC22, MYH1, MYL10, NEGR1, NEUROD4, NFIL3, NMUR1, NOBOX, NPPB, NUP62CL, NUTM2B, OLFM4, OR10AG1, OR13C3, OR2A14, OR52E5, OR52N2, OR56A4, OR6J1, OTOR, PATE2, PAX2, PCDHA13,
PDZD9, PFKFB4, PGM1, PHYHIPL, PIGR, PLB1, PLEKHS1, PLPPR1, POLD2, PPP1R3A, PRM1, PRR15L, PTGDR, PYHIN1, QRFP, RAB11B, RAB7B, RBMXL2, REEP2, RFX2, RGS9BP, RNASE9, RPRML, RSPH3, S100G,
SCN5A, SCRT2, SERPINA12, SHC4, SIGLECL1, SIX5, SLC22A8, SLC25A24, SLC2A9, SLC30A5, SLC6A18, SLC7A4, SLC9A9, SLFN14, SPATA25, SPRR2D, SSTR1, TAF5L, TAF9B, TAS2R38, TBATA, TCN1, TEKT2, TESPA1, TEX26,
TKTL1, TLR2, TM4SF4, TMEM191B, TMEM276-ZFTRAF1, TMPRSS13, TNFSF10, TNK2, TRAPPC6B, TXNL4B, UBL5, UCN2, UFM1, USP26, WDR38, WNT8B, ZNF789, ZSCAN29
